Organism: Mus musculus
Source: KnockTF
Method: differential expression after knockdown or knockout of a transcription factor or cofactor; direction is not given

Most changed genes, in the source's order (200):
4933409K07Rik, Nptxr, Ccl21f, Vmn2r45, Prss1, Ott, Gm15085, Xlr3c, Nxf3, Rhox2a, Apol7e, Alyreffm10, Dazl, Apoh, Rhox2c, Gm21293, Alyreffm16, Alyreffm17, Alyreffm15, Zscan4c, H2-T27, Ptprq, Pramel3d, Sectm1a, Msantd5f7,
Duoxa2, Zscan4f, Tuba3a, Gm15107, Rhox2d, Gm13043, Rhox5, Usp17ld, Mael, Alyreffm5, Gm1140, Gm14692, Rhox6, Rhox2g, Tmem92, Sohlh2, Rhox2e, Vmn2r15, Mageb4, Tex19.1, Cyp4a12b, Rpl39l, Xlr5b, Gm7104, Kif24,
3830403N18Rik, Syce1, Tcstv1a, Zscan4b, Rpl10l, Krtap5-5, Gm10439, Fkbp6, Luzp4, Dpep3, Gm5071, Zfp575, Pkd1l2, Gm4971, AF067061, Cox7b2, Clvs1, Rhox2f, Tuba3b, BC147527, Ccr6, Mbl2, Gm13057, Pramel3e, Calb2,
Msantd5f1, Col6a5, Wdr31, Cma1, Trap1a, Msantd5f8, Fmr1nb, Pnma5, Xlr4a, Slc38a6, Zfp352, Rab3gap1, Spinkl, Tcstv5a, Taf7l, Xlr5a, Alyreffm14, Alyreffm13, Gsdmc2, Tpsb2, Krt80, Cst12, Abca8a, Gm15080, Tex12,
Gsdma3, Gm41, Tekt4, Ccnb3, Krt5, Lpo, Abhd2, Gpr88, Xlr4b, Glipr1l1, Myo18b, Usp26, Xlr4c, Stk31, Upk3a, Gtsf1, Hormad1, Vstm2a, Crisp1, Gpat2, Col28a1, Pcdha5, Slfn3, Strc, Madcam1,
Psg23, Naip6, Snai3, Ddx4, Cox8c, Rhox4e, Mgl2, Gm6034, Actl9, Pld1, 1700018B08Rik, Slc25a31, Lhcgr, Phlda2, Cdh19, Slco1a6, Pdcd1, Cpa3, Sprr2a2, Myog, Prss45, Tex11, Btla, Lrrc37, Oog1,
Lgi4, Vmn2r42, Gstp2, Crisp4, Trim30e-ps1, Kcnh1, Bfsp2, Grp, Cyp1a1, Trim61, Mmrn1, Tktl2, Prnp, Usp17lc, Dnajc6, Tph2, Sstr5, Them5, Wfdc10, Zc3h11d, Sgip1, Bpifb2, Vmn2r6, Abcb11, Tmem215,
B3gnt3, Mup9, Cyp2c55, Utf1, Topaz1, Erg, Mageb16, Ccnb1ip1, Ascl2, Sprr2f, Aqp6, Pramel52-ps, Dppa3, Sox30, Pcdha10, Fam186b, Fmo1, Enpp6, Hamp2, Clec2f, Vmn1r95, Vmn1r143, A930009A15Rik, Arhgef18, Upk1b

Perturbed factor: Dnmt1 (DataSet_11_344)
